# BRD-A19500257_geldanamycin_PC3_24_h_0.37_um

Organism: Homo sapiens
Source: Harmonizome dataset LINCS L1000 CMAP Signatures of Differentially Expressed Genes for Small Molecules
Set type: small molecule perturbation
Association: gene-small molecule associations by differential expression of gene following small molecule perturbation
Measurement: gene expression by L1000 assay

Increased expression (46):
- 1060P11.3
- ADIRF (adipogenesis regulatory factor)
- ASS1 (argininosuccinate synthase 1)
- AXL (AXL receptor tyrosine kinase)
- C1S (complement C1s)
- C3 (complement C3)
- CHI3L2 (chitinase 3 like 2)
- CRIM1 (cysteine rich transmembrane BMP regulator 1)
- CXCL10 (C-X-C motif chemokine ligand 10)
- DDIT4 (DNA damage inducible transcript 4)
- DMD (dystrophin)
- DUSP1 (dual specificity phosphatase 1)
- E2F2 (E2F transcription factor 2)
- EFEMP1 (EGF-like fibulin extracellular matrix protein 1)
- ENPP2 (ectonucleotide pyrophosphatase/phosphodiesterase 2)
- EPAS1 (endothelial PAS domain protein 1)
- FTH1 (ferritin heavy chain 1)
- GCLC (glutamate-cysteine ligase catalytic subunit)
- HLA-DQA1 (major histocompatibility complex, class II, DQ alpha 1)
- HOXB2 (homeobox B2)
- HSPA1A (heat shock protein family A (Hsp70) member 1A)
- HSPA8 (heat shock protein family A (Hsp70) member 8)
- IGFBP6 (insulin like growth factor binding protein 6)
- KRT7 (keratin 7)
- LGALS8 (galectin 8)
- LITAF (lipopolysaccharide induced TNF factor)
- MAOA (monoamine oxidase A)
- MT1E (metallothionein 1E)
- MT1M (metallothionein 1M)
- NR1H2 (nuclear receptor subfamily 1 group H member 2)
- NUPR1 (nuclear protein 1, transcriptional regulator)
- OLFML2A (olfactomedin like 2A)
- P2RY14 (purinergic receptor P2Y14)
- PODXL (podocalyxin like)
- PTX3 (pentraxin 3)
- RAPGEF2 (Rap guanine nucleotide exchange factor 2)
- SERPINB9 (serpin family B member 9)
- SERPINF1 (serpin family F member 1)
- SERPING1 (serpin family G member 1)
- SLC39A6 (solute carrier family 39 member 6)
- SLC7A5 (solute carrier family 7 member 5)
- SNX10 (sorting nexin 10)
- TGFBR3 (transforming growth factor beta receptor 3)
- TPD52L1 (TPD52 like 1)
- TXNIP (thioredoxin interacting protein)
- USP7 (ubiquitin specific peptidase 7)

Decreased expression (44):
CD24 EIF4A1 TCN1 GREM1 LYZ H1-10 CPA3 SLC1A1 DKK3 TLR4 NREP G0S2 FN1 MMP1 PSPH CLC ETV1 TNC C6orf62 SOX4 IL13RA2 RNASE4 HBB CXCL8 LUM
ATM MARCKS CTBP2 IDH2 YWHAZ SPARC DACH1 IFI6 GALNT6 CENPU SOX9 STK10 IFI44 FLRT3 NCAM1 GINS2 PTGS2 GINS1 ADD3
